# CPC006 LOVO 6H-BRD-K41859756-10.0

Organism: Homo sapiens
Source: Enrichr library LINCS L1000 Chem Pert
Set type: genes differentially expressed after treatment with a drug or compound
Resource: https://clue.io/

Up-regulated or higher (93):
- GDI2 (GDP dissociation inhibitor 2)
- CBLL1 (Cbl proto-oncogene like 1)
- CRTAP (cartilage associated protein)
- CNTN1 (contactin 1)
- MAIP1 (matrix AAA peptidase interacting protein 1)
- CCL25 (C-C motif chemokine ligand 25)
- MOG (myelin oligodendrocyte glycoprotein)
- SSBP2 (single stranded DNA binding protein 2)
- RPL18 (ribosomal protein L18)
- CALM1 (calmodulin 1)
- EPN2 (epsin 2)
- PATZ1 (POZ/BTB and AT hook containing zinc finger 1)
- RPA2 (replication protein A2)
- BTNL2 (butyrophilin like 2)
- SIKE1 (suppressor of IKBKE 1)
- PRKAG2 (protein kinase AMP-activated non-catalytic subunit gamma 2)
- TMEM39B (transmembrane protein 39B)
- C2CD5 (C2 calcium dependent domain containing 5)
- CLU (clusterin)
- DDR2 (discoidin domain receptor tyrosine kinase 2)
- RETREG2 (reticulophagy regulator family member 2)
- CORO1A (coronin 1A)
- NPEPL1 (aminopeptidase like 1)
- ACTN2 (actinin alpha 2)
- FAM234B (family with sequence similarity 234 member B)
- CDC14A (cell division cycle 14A)
- DICER1 (dicer 1, ribonuclease III)
- HAX1 (HCLS1 associated protein X-1)
- SOX11 (SRY-box transcription factor 11)
- AURKA (aurora kinase A)
- EDA2R (ectodysplasin A2 receptor)
- JUN (Jun proto-oncogene, AP-1 transcription factor subunit)
- HFE (homeostatic iron regulator)
- REEP4 (receptor accessory protein 4)
- PKLR (pyruvate kinase L/R)
- CD40 (CD40 molecule)
- COQ8A (coenzyme Q8A)
- POLD4 (DNA polymerase delta 4, accessory subunit)
- SSTR3 (somatostatin receptor 3)
- GYG1 (glycogenin 1)
- DNAJC6 (DnaJ heat shock protein family (Hsp40) member C6)
- MNAT1 (MNAT1 component of CDK activating kinase)
- HEPH (hephaestin)
- HSP90B1 (heat shock protein 90 beta family member 1)
- SLC22A1 (solute carrier family 22 member 1)
- GADD45A (growth arrest and DNA damage inducible alpha)
- PKP3 (plakophilin 3)
- IGHM (immunoglobulin heavy constant mu)
- ACP1 (acid phosphatase 1)
- BUB1 (BUB1 mitotic checkpoint serine/threonine kinase)
- TPM1 (tropomyosin 1)
- CEP68 (centrosomal protein 68)
- CASKIN2 (CASK interacting protein 2)
- FRS3 (fibroblast growth factor receptor substrate 3)
- ENSA (endosulfine alpha)
- CACNG4 (calcium voltage-gated channel auxiliary subunit gamma 4)
- ZNF83 (zinc finger protein 83)
- GPRASP1 (G protein-coupled receptor associated sorting protein 1)
- PKIG (cAMP-dependent protein kinase inhibitor gamma)
- POU5F1P4 (POU class 5 homeobox 1 pseudogene 4)
- CFP (complement factor properdin)
- PLXNA1 (plexin A1)
- APEH (acylaminoacyl-peptide hydrolase)
- ACTG1 (actin gamma 1)
- DAG1 (dystroglycan 1)
- BTF3P11 (basic transcription factor 3 pseudogene 11)
- FBXO21 (F-box protein 21)
- DIO3 (iodothyronine deiodinase 3)
- CCDC144A (coiled-coil domain containing 144A)
- C5 (complement C5)
- ACO2 (aconitase 2)
- DIAPH1 (diaphanous related formin 1)
- NPM1 (nucleophosmin 1)
- COMT (catechol-O-methyltransferase)
- TRMO (tRNA methyltransferase O)
- TERF2IP (TERF2 interacting protein)
- CYLD (CYLD lysine 63 deubiquitinase)
- ZNF821 (zinc finger protein 821)
- CHST5 (carbohydrate sulfotransferase 5)
- C1orf56 (chromosome 1 open reading frame 56)
- HSPH1 (heat shock protein family H (Hsp110) member 1)
- HSPA1A (heat shock protein family A (Hsp70) member 1A)
- CYFIP1 (cytoplasmic FMR1 interacting protein 1)
- DDX19A (DEAD-box helicase 19A)
- DLGAP1 (DLG associated protein 1)
- COPS7A (COP9 signalosome subunit 7A)
- PLS1 (plastin 1)
- ATP11B (ATPase phospholipid transporting 11B (putative))
- FSCN1 (fascin actin-bundling protein 1)
- CASP10 (caspase 10)
- CDHR1 (cadherin related family member 1)
- ADCY3 (adenylate cyclase 3)
- TRAPPC3 (trafficking protein particle complex subunit 3)

Down-regulated or lower (56):
- DNASE1L1 (deoxyribonuclease 1 like 1)
- LLPH (LLP homolog, long-term synaptic facilitation factor)
- AP1M2 (adaptor related protein complex 1 subunit mu 2)
- IRF1 (interferon regulatory factor 1)
- GAS2 (growth arrest specific 2)
- HLTF (helicase like transcription factor)
- BZW1 (basic leucine zipper and W2 domains 1)
- L1CAM (L1 cell adhesion molecule)
- ATP6V0A1 (ATPase H+ transporting V0 subunit a1)
- IREB2 (iron responsive element binding protein 2)
- DDX17 (DEAD-box helicase 17)
- ASB4 (ankyrin repeat and SOCS box containing 4)
- GCLC (glutamate-cysteine ligase catalytic subunit)
- EXOG (exo/endonuclease G)
- CDC40 (cell division cycle 40)
- KPNA2 (karyopherin subunit alpha 2)
- TPI1 (triosephosphate isomerase 1)
- HEMK1 (HemK methyltransferase 1, mitochondrial release factors N(5)-glutamine)
- KCTD5 (potassium channel tetramerization domain containing 5)
- ASXL2 (ASXL transcriptional regulator 2)
- ATP4B (ATPase H+/K+ transporting subunit beta)
- ATP2B4 (ATPase plasma membrane Ca2+ transporting 4)
- CEP85 (centrosomal protein 85)
- BAHCC1 (BAH domain and coiled-coil containing 1)
- COX7B (cytochrome c oxidase subunit 7B)
- LOC1720
- HUS1 (HUS1 checkpoint clamp component)
- DAG1 (dystroglycan 1)
- AMDHD2 (amidohydrolase domain containing 2)
- LDAH (lipid droplet associated hydrolase)
- NR3C2 (nuclear receptor subfamily 3 group C member 2)
- IPO7 (importin 7)
- NR3C1 (nuclear receptor subfamily 3 group C member 1)
- CARMIL1 (capping protein regulator and myosin 1 linker 1)
- AASS (aminoadipate-semialdehyde synthase)
- ACYP2 (acylphosphatase 2)
- ELP5 (elongator acetyltransferase complex subunit 5)
- ADAM28 (ADAM metallopeptidase domain 28)
- MYO1F (myosin IF)
- COX7A2 (cytochrome c oxidase subunit 7A2)
- ANKRA2 (ankyrin repeat family A member 2)
- LRP3 (LDL receptor related protein 3)
- ITCH (itchy E3 ubiquitin protein ligase)
- FAM149B1 (family with sequence similarity 149 member B1)
- HNRNPH2 (heterogeneous nuclear ribonucleoprotein H2)
- APOE (apolipoprotein E)
- BBS4 (Bardet-Biedl syndrome 4)
- HEBP1 (heme binding protein 1)
- IL16 (interleukin 16)
- KCNJ12 (potassium inwardly rectifying channel subfamily J member 12)
- ATOX1 (antioxidant 1 copper chaperone)
- GTF2E2 (general transcription factor IIE subunit 2)
- ARID4B (AT-rich interaction domain 4B)
- AHCYL2 (adenosylhomocysteinase like 2)
- RAB11FIP2 (RAB11 family interacting protein 2)
- CAPZA2 (capping actin protein of muscle Z-line subunit alpha 2)
